Set: Clobetasol propionate_A-172
Species: Homo sapiens
Database: Harmonizome dataset Tahoe Therapeutics Tahoe 100M Perturbation Atlas
Description: Clobetasol propionate perturbation in A-172 cell line (Tahoe Therapeutics)
Set type: drug perturbation
Association: gene-drug perturbation associations by differential expression of gene following drug perturbation
Measurement: gene expression by RNA-seq

Increased expression (100):
- AKAP12 (A-kinase anchoring protein 12)
- HSPA5 (heat shock protein family A (Hsp70) member 5)
- SERPINE1 (serpin family E member 1)
- AHNAK (AHNAK nucleoprotein)
- SOD2 (superoxide dismutase 2)
- NAV2 (neuron navigator 2)
- LDHA (lactate dehydrogenase A)
- GAPDH (glyceraldehyde-3-phosphate dehydrogenase)
- FKBP5 (FKBP prolyl isomerase 5)
- HSP90B1 (heat shock protein 90 beta family member 1)
- SPTBN1 (spectrin beta, non-erythrocytic 1)
- STXBP5 (syntaxin binding protein 5)
- ABTB2 (ankyrin repeat and BTB domain containing 2)
- FNDC3B (fibronectin type III domain containing 3B)
- PRELID2 (PRELI domain containing 2)
- UBC (ubiquitin C)
- FTH1 (ferritin heavy chain 1)
- ADAM9 (ADAM metallopeptidase domain 9)
- SEMA3C (semaphorin 3C)
- NEBL (nebulette)
- CALR (calreticulin)
- PICALM (phosphatidylinositol binding clathrin assembly protein)
- HIP1 (huntingtin interacting protein 1)
- HIPK2 (homeodomain interacting protein kinase 2)
- ANXA2 (annexin A2)
- CRIM1 (cysteine rich transmembrane BMP regulator 1)
- ADM (adrenomedullin)
- ABLIM3 (actin binding LIM protein family member 3)
- DDR2 (discoidin domain receptor tyrosine kinase 2)
- ABCA1 (ATP binding cassette subfamily A member 1)
- P4HA1 (prolyl 4-hydroxylase subunit alpha 1)
- HNRNPU (heterogeneous nuclear ribonucleoprotein U)
- FAM13A (family with sequence similarity 13 member A)
- SCD (stearoyl-CoA desaturase)
- DYRK1A (dual specificity tyrosine phosphorylation regulated kinase 1A)
- ERO1A (endoplasmic reticulum oxidoreductase 1 alpha)
- DNER (delta/notch like EGF repeat containing)
- MDM2 (MDM2 proto-oncogene)
- IL6ST (interleukin 6 cytokine family signal transducer)
- PTX3 (pentraxin 3)
- CDC42BPA (CDC42 binding protein kinase alpha)
- HILPDA (hypoxia inducible lipid droplet associated)
- SSBP2 (single stranded DNA binding protein 2)
- EGLN1 (egl-9 family hypoxia inducible factor 1)
- JCAD (junctional cadherin 5 associated)
- GPC6 (glypican 6)
- FGFR1 (fibroblast growth factor receptor 1)
- TMTC1 (transmembrane O-mannosyltransferase targeting cadherins 1)
- TANC2 (tetratricopeptide repeat, ankyrin repeat and coiled-coil containing 2)
- C1orf21 (chromosome 1 open reading frame 21)
- SQSTM1 (sequestosome 1)
- ZMYND8 (zinc finger MYND-type containing 8)
- LDLRAD3 (low density lipoprotein receptor class A domain containing 3)
- OGA (O-GlcNAcase)
- MMAB (metabolism of cobalamin associated B)
- PCGF5 (polycomb group ring finger 5)
- CANX (calnexin)
- JAK1 (Janus kinase 1)
- SDK1 (sidekick cell adhesion molecule 1)
- ITSN1 (intersectin 1)
- PDIA3 (protein disulfide isomerase family A member 3)
- FN1 (fibronectin 1)
- HELZ (helicase with zinc finger)
- NOS1AP (nitric oxide synthase 1 adaptor protein)
- XPO1 (exportin 1)
- SH3RF3 (SH3 domain containing ring finger 3)
- ANKRD11 (ankyrin repeat domain 11)
- COPA (coat protein complex I subunit alpha)
- UGP2 (UDP-glucose pyrophosphorylase 2)
- GSE1 (Gse1 coiled-coil protein)
- SLC39A14 (solute carrier family 39 member 14)
- DSTN (destrin, actin depolymerizing factor)
- GBE1 (1,4-alpha-glucan branching enzyme 1)
- GADD45B (growth arrest and DNA damage inducible beta)
- KDM3A (lysine demethylase 3A)
- COL4A2 (collagen type IV alpha 2 chain)
- RERE (arginine-glutamic acid dipeptide repeats)
- PER1 (period circadian regulator 1)
- PCM1 (pericentriolar material 1)
- MXI1 (MAX interactor 1, dimerization protein)
- RYBP (RING1 and YY1 binding protein)
- HIVEP2 (HIVEP zinc finger 2)
- YWHAG (tyrosine 3-monooxygenase/tryptophan 5-monooxygenase activation protein gamma)
- NEFL (neurofilament light chain)
- HDLBP (high density lipoprotein binding protein)
- ABCG1 (ATP binding cassette subfamily G member 1)
- ESYT2 (extended synaptotagmin 2)
- GREB1L (GREB1 like retinoic acid receptor coactivator)
- DNAJC1 (DnaJ heat shock protein family (Hsp40) member C1)
- IQGAP1 (IQ motif containing GTPase activating protein 1)
- P4HA2 (prolyl 4-hydroxylase subunit alpha 2)
- NEDD4 (NEDD4 E3 ubiquitin protein ligase)
- MEF2A (myocyte enhancer factor 2A)
- TNKS (tankyrase)
- ITGAV (integrin subunit alpha V)
- AP3S1 (adaptor related protein complex 3 subunit sigma 1)
- RAB1A (RAB1A, member RAS oncogene family)
- RNF24 (ring finger protein 24)
- TNS3 (tensin 3)
- HIBADH (3-hydroxyisobutyrate dehydrogenase)

Decreased expression (100):
DCBLD2, IGFBP3, SPARC, PODXL, ADAMTS6, DLG1, NAV1, KCNQ5, TMSB10, SLC39A11, CD44, CACNA2D3, PLAT, SEMA5A, VIM, EGFR, COL8A1, HIVEP3, SUCNR1, ELL2, MX2, NDRG1, PPFIBP1, MYADM, PHLDA1,
SIPA1L3, FBXL7, PBX3, ZBTB20, NHS, SLC5A3, RSAD2, EHBP1, FLNB, KLF7, THBS2, COL5A1, MRPS6, FRMD5, KCNMA1, SP3, PRSS23, TIMP2, PSD3, ITGA2, RUNX1, FRMD4A, UAP1, WWTR1, HDAC9,
IL1RAPL1, TM4SF1, ZEB1, ASPH, RNF213, CDH13, HS3ST3A1, KIFAP3, RABGEF1, ADAM19, NFAT5, BACE2, DIRAS3, RIPK1, CCND1, ABCC4, TPM1, MYO9B, E2F7, PDE4D, GLIS3, PITPNC1, MBNL2, ITPRID2, TAGLN2,
SERPINB6, COL1A2, CMIP, VEGFC, SEPTIN9, HLA-B, PLAUR, IFITM1, KIAA1217, TAPBP, MAP1B, PRRC2C, TOX, POTEF, ABI3BP, AFDN, LIMS1, AFF3, ZNF217, PPARD, LOC112694756, SAA2, RSF1, NEK7, SLC38A2
